# CPC009 HCC515 6H-BRD-K03829970-10.0

Organism: Homo sapiens
Source: Enrichr library LINCS L1000 Chem Pert
Set type: genes differentially expressed after treatment with a drug or compound
Resource: https://clue.io/

Up-regulated or higher (109):
DCLK1 ITGB4 CCL17 SHB ALDOA C2orf72 PLCB3 ZNF821 P2RY2 NRXN2 RBCK1 CTDP1 ARL6IP4 CORT CCND2 RREB1 CCKAR ABCA2 HTR5A LAMB4 ITGA4 ERBIN NAV2 GJB5 CEP72
NCOA3 HAX1 ST8SIA3 IGFBP1 ARL4C KNL1 ATP7A KHDRBS1 MELK CDYL JUN IDH3A BCL11A AOAH ACSL5 P2RY14 C2orf68 APOE DDX49 PTPN13 NUP42 CLSPN DKFZP434A062 EGLN1 BTD
NOSIP DCHS2 DDX19A ACTB TANC2 PPID GRIP2 COL4A3 TALDO1 HBB CAPRIN1 ADAM28 TWF2 ALDH9A1 KRAS PHGDH TCF12 ADAM18 IVD BCL6 IL22RA1 ING1 AICDA CLEC11A GJB3
KLHL20 TMEM97 FUT9 LILRB3 HUS1 OPRM1 ALDH4A1 ARL2BP WASHC4 CYB5B HHLA1 ARHGEF6 ACKR4 LPCAT4 CSGALNACT2 CLEC1B CLCN4 HNRNPA3 IER3IP1 CDC14A INF2 CTDSP1 CILP B9D2 CD93
YIPF1 PRAMEF11 HBS1L RADX GUCY1B2 QTRT2 XK ZNF132 GUCY1B1

Down-regulated or lower (74):
ZYX ZNF787 CLDN7 TP53BP1 DPM3 ZSCAN16 XBP1 ADH5 STAT5B RFPL2 DCAF6 BHLHE40 ATG9A TFAP2A ZNF148 C2CD2 COIL CENPC SMNDC1 BNIP3L NUS1P3 PLXNA1 EHMT1 CARMIL1 KNOP1
SPAG7 PSME2 FKBP4 ZPBP PHKB AQP1 AMACR DAXX ZSCAN12 EML3 SSTR3 CCNC FAM149B1 SLC22A1 ARID4B ZNF586 EMC7 ZNHIT1 RECK RFX1 ARID5B ZNF93 CASP10 ZZEF1 ERAP1
CACNA1I LINC00472 PSPH GFPT1 RGS5 CCR9 PLXDC1 SLC3A2 KIF14 HNRNPH2 CGGBP1 CASP3 SIKE1 FBXO11 PPP1R14B ABHD2 CREBBP ZRSR2 RGS10 TCERG1 SOX11 CCL5 SH3BP5 ACAA1
